Xbp1S Globally N-Glycan Distribution GSE112589 2
Homo sapiens, Enrichr library RNAseq Automatic GEO Signatures Human

Study: GSE112589
Set type: genes differentially expressed between conditions of a GEO RNA-seq study

Up-regulated or higher (250):
PREB ABTB1 TMEM39A IBTK PGRMC2 RRBP1 VMP1 CA9 GFPT1 ARMCX3 MGAT2 CYB561 TMED10 SEMA3B SSR1 SHC1 SPCS3 STX5 CETN2 GOLGA5 SEC24D UAP1 FKBP1A PGK1 P4HA2
STT3A PRRC1 SEC61B CDC6 TRIM27 MSTO1 C12orf57 UFM1 TM9SF2 TMED7 SRP72 KDELR2 GANAB NDRG1 HMGCS1 SND1 N4BP2 CCNYL1 SERP1 TMED2 PGM3 SURF4 KDELR3 ARFGAP3 CRELD2
GNS SUCO TMED9 OSTC ANXA5 DERL3 HID1 TMEM45A SEL1L MCFD2 SSR4 ARL1 TM9SF3 MLEC GOLGA2 CHCHD2 PAPSS2 RHOQ NANS COPB2 MAGT1 OST4 SPCS2 LMAN2 KDELR1
ACADVL MTDH SLC9D1 STT3B RTN3 EIF2AK3 FBN2 TTC17 SSR3 MANF TIMM17A SELENOM UGGT1 GOLGB1 FICD SRM ERO1A DNAJB11 CANX SEC31A SARAF SLC33A1 NUCB2 SLC50A1 IKBIP
COPA SLC52A2 HERPUD1 ST6GALNAC4 PJA2 LMAN1 XBP1 DNAJC3 SMIM14 TMED5 SELENOF DNAJC10 ASPH ARF1 FADS2 DAD1 HDLBP GMPPA LZTFL1 RAB1A MYDGF FKBP14 USO1 ATP6AP2 SELENOK
SRPRA NEU1 FKBP11 TPT1 ARCN1 SLC35C1 EDEM2 YKT6 TRIM16 ERP44 EDEM1 GOLPH3L OS9 NUCB1 HM13 MIA3 GORASP2 OSBP CALU SDF4 SEC13 TMEM214 PDIA6 CCPG1 SEC23B
BHLHE40 HSD17B4 GOLT1B SLC35E1 MSLN VCP WARS1 YIF1B ATP6AP1 HSPA5 LGALS1 HSPA13 GOLM2 P4HB YME1L1 CKAP4 LRRC59 TSPYL2 WFDC1 CNPY3 LARP1B SRP68 PDIA4 CHPF2 SRP19
HSP90B1 SLC38A10 GMPPB HYOU1 WFS1 SLC2A3 BNIP3 BPNT2 YIPF5 ANXA6 COPG1 APLP1 ATG13 DERL2 SCD RCN1 P3H1 ARMCX2 SELENOS TXNDC15 COPE SSR2 SLC39A7 LNPEP TIMP4
CLPTM1L QPCTL SDF2L1 PRDX4 TRAM1 SEC11C ERO1B LOX PDIA3 NOMO2 WIPI1 CALR TMF1 TXNDC5 FNDC3B GLRX RPN1 RABAC1 LIPA S100A10 UBE2J1 SLC2A1 CHPF SCARB1 ARF4
SLC35B1 P3H4 SEC22B SRP54 CDK2AP2 HOXA11 SRPRB DNAJB9 CTSD ARFIP2 PLOD1 SEC61A1 PLPP5 CLCC1 DAP SLC30A7 PPIB ERLEC1 ZNF622 MGAT1 DDOST TFG RPN2 SEC61G SYVN1

Down-regulated or lower (250):
ACLY, ACOT7, ADD3, AHCY, AKAP12, ALDH3A2, ANKLE1, ANP32B, ARAP3, ARHGAP11A, ARL6IP1, ARMC6, ARRB2, ASF1B, ASPM, ATAD2, AURKB, BMI1, BOP1, BRI3BP, BRIP1, BUB1B, CADM1, CBX2, CBX5,
CBX6, CCDC77, CCDC85C, CCNA2, CCNB1, CCNB2, CCND1, CCNF, CCT2, CDC25B, CDCA7, CDK1, CENPF, CENPV, CEP55, CH507-9B2.5, CIT, CKAP2, CKAP5, CKB, COL4A1, CPT1A, CSE1L, CTD-2116N17.1, CXXC5,
DBF4B, DCK, DDX39B, DEPDC1B, DHFR, DHX9, DIO2, DLGAP5, DSP, DTL, DUT, E2F2, ECT2, EEIG2, EFNB2, EGR1, EHMT2, EML4, EPPK1, ERBB2, ESPL1, EXO1, EZH2, F2R, FAM111B,
FAM78A, FASN, FKBP4, FKBP5, FLOT2, FOXF2, FOXM1, FOXRED2, FUS, GAL, GLCCI1, GLUL, GNB4, GPSM2, H3-3A, HADH, HELLS, HMGA1, HMGB1, HMGB2, HMGB3, HMGN2, HNRNPDL, HPRT1, HR,
HSP90AA1, HSPA8, HTR1D, IMPDH2, IQGAP2, IQGAP3, ITPK1, JADE2, JUP, KAT2A, KCNG1, KDM2B, KIF11, KIF15, KIF18B, KIF20A, KIF22, KIF23, KIF26A, KIF4A, KIFC1, KLHL23, KPNA2, KRT17, KRT18,
KRT8, LAMA5, LAMC3, LANCL1, LBR, LIG1, LMNB1, LRPPRC, MARCKSL1, MBNL3, MCAM, MCM10, MCM2, MCM4, MED28, MEGF9, METAP2, MEX3A, MKI67, MYBL2, MYC, NCAPD2, NCAPG, NCAPH, NDC80,
NEK2, NELL2, NLN, NMU, NPM1, NR2F2, NREP, NUCKS1, NUP155, NUP210, NUSAP1, PABIR2, PCLAF, PDGFRA, PFAS, PHF6, PKN3, PLCD3, PLK1, PODXL, POLA1, POLD1, POLR1G, POLR2A, PRC1,
PRPS2, PRR11, PTMS, RACGAP1, RAI14, RAP1GAP2, RCC1, RCC2, RMND5A, RNF157, RNF44, RPA1, RRM2, RRP1B, SACK1D, SAE1, SAPCD2, SBF1, SCARA3, SCRN1, SEPHS1, SEPTIN11, SERBP1, SET, SFPQ,
SGO2, SKA3, SKI, SKP2, SLC47A1, SLC7A2, SMARCA4, SMARCC1, SMARCC2, SMS, SPC25, SPHK1, SPTAN1, SRSF1, SRSF2, STMN1, STOM, STRBP, SUPT16H, SUZ12, SYNE2, TBL1XR1, TCOF1, TET3, TFDP1,
TGIF2, TIMELESS, TK1, TMPO, TNS4, TOP2A, TP53, TPX2, TRIM14, TRIM28, TTK, TUBA1C, TUBB, TYMS, UBAP2L, UCP2, UHRF1, UNG, USP13, UTP20, VPS26A, WNK2, YWHAH, ZBED3, ZWINT
